Rimonabant (Hydrochloride)_COLO 205
Homo sapiens, Harmonizome dataset Tahoe Therapeutics Tahoe 100M Perturbation Atlas

Rimonabant (Hydrochloride) perturbation in COLO 205 cell line (Tahoe Therapeutics)

Set type: drug perturbation
Association: gene-drug perturbation associations by differential expression of gene following drug perturbation
Measurement: gene expression by RNA-seq

Increased expression (100):
- BTBD9 (BTB domain containing 9)
- ZMYM2 (zinc finger MYM-type containing 2)
- B4GALT5 (beta-1,4-galactosyltransferase 5)
- UBR2 (ubiquitin protein ligase E3 component n-recognin 2)
- ZMYND8 (zinc finger MYND-type containing 8)
- HSPA5 (heat shock protein family A (Hsp70) member 5)
- PARP4 (poly(ADP-ribose) polymerase family member 4)
- PAN3 (poly(A) specific ribonuclease subunit PAN3)
- PHF3 (PHD finger protein 3)
- N4BP2L2 (NEDD4 binding protein 2 like 2)
- EGLN3 (egl-9 family hypoxia inducible factor 3)
- ARHGAP26 (Rho GTPase activating protein 26)
- IFNGR1 (interferon gamma receptor 1)
- EPSTI1 (epithelial stromal interaction 1)
- SORBS1 (sorbin and SH3 domain containing 1)
- ARGLU1 (arginine and glutamate rich 1)
- RNF43 (ring finger protein 43)
- AHNAK (AHNAK nucleoprotein)
- PRELID2 (PRELI domain containing 2)
- CTNND1 (catenin delta 1)
- LPP (LIM domain containing preferred translocation partner in lipoma)
- MYH9 (myosin heavy chain 9)
- RUNX1 (RUNX family transcription factor 1)
- SNTB1 (syntrophin beta 1)
- PTBP3 (polypyrimidine tract binding protein 3)
- RAD51B (RAD51 paralog B)
- OARD1 (O-acyl-ADP-ribose deacylase 1)
- RALGAPA2 (Ral GTPase activating protein catalytic subunit alpha 2)
- UBAC2 (UBA domain containing 2)
- MCTP2 (multiple C2 and transmembrane domain containing 2)
- BICRAL (BICRA like chromatin remodeling complex associated protein)
- RNF149 (ring finger protein 149)
- RBM26 (RNA binding motif protein 26)
- UTY (ubiquitously transcribed tetratricopeptide repeat containing, Y-linked)
- P4HA1 (prolyl 4-hydroxylase subunit alpha 1)
- LRBA (LPS responsive beige-like anchor protein)
- IGF1R (insulin like growth factor 1 receptor)
- FNDC3B (fibronectin type III domain containing 3B)
- NRIP1 (nuclear receptor interacting protein 1)
- ARHGEF12 (Rho guanine nucleotide exchange factor 12)
- KLF5 (KLF transcription factor 5)
- OGA (O-GlcNAcase)
- MSI2 (musashi RNA binding protein 2)
- CD46 (CD46 molecule)
- DIAPH3 (diaphanous related formin 3)
- CHST11 (carbohydrate sulfotransferase 11)
- TM9SF2 (transmembrane 9 superfamily member 2)
- FNIP1 (folliculin interacting protein 1)
- LRCH1 (leucine rich repeats and calponin homology domain containing 1)
- SPRED1 (sprouty related EVH1 domain containing 1)
- ARL6IP1 (ARL6 interacting reticulophagy regulator 1)
- SMC5 (structural maintenance of chromosomes 5)
- ARHGAP32 (Rho GTPase activating protein 32)
- FNDC3A (fibronectin type III domain containing 3A)
- TBL1XR1 (TBL1X/Y related 1)
- DDX17 (DEAD-box helicase 17)
- ASPH (aspartate beta-hydroxylase)
- MAP3K1 (mitogen-activated protein kinase kinase kinase 1)
- UBR5 (ubiquitin protein ligase E3 component n-recognin 5)
- ZBTB20 (zinc finger and BTB domain containing 20)
- NF1 (neurofibromin 1)
- MED13 (mediator complex subunit 13)
- AGAP1 (ArfGAP with GTPase domain, ankyrin repeat and PH domain 1)
- PRKCA (protein kinase C alpha)
- CD2AP (CD2 associated protein)
- AOPEP (aminopeptidase O (putative))
- SPATS2L (spermatogenesis associated serine rich 2 like)
- GRK3 (G protein-coupled receptor kinase 3)
- ZDHHC20 (zDHHC palmitoyltransferase 20)
- PTGR1 (prostaglandin reductase 1)
- KANSL1 (KAT8 regulatory NSL complex subunit 1)
- ZC3H13 (zinc finger CCCH-type containing 13)
- FAT1 (FAT atypical cadherin 1)
- ARFGEF2 (ARF guanine nucleotide exchange factor 2)
- TOP2A (DNA topoisomerase II alpha)
- MGAT5 (alpha-1,6-mannosylglycoprotein 6-beta-N-acetylglucosaminyltransferase)
- BRCA2 (BRCA2 DNA repair associated)
- TNRC6B (trinucleotide repeat containing adaptor 6B)
- ZNF148 (zinc finger protein 148)
- VPS13B (vacuolar protein sorting 13 homolog B)
- EHF (ETS homologous factor)
- TENT2 (terminal nucleotidyltransferase 2)
- ADAM10 (ADAM metallopeptidase domain 10)
- PTEN (phosphatase and tensin homolog)
- CDC42BPA (CDC42 binding protein kinase alpha)
- CANX (calnexin)
- CMPK1 (cytidine/uridine monophosphate kinase 1)
- MLPH (melanophilin)
- NAALADL2 (N-acetylated alpha-linked acidic dipeptidase like 2)
- TUBGCP3 (tubulin gamma complex component 3)
- PDS5B (PDS5 cohesin associated factor B)
- XRN1 (5'-3' exoribonuclease 1)
- TBC1D22A (TBC1 domain family member 22A)
- SBF2 (SET binding factor 2)
- KIF16B (kinesin family member 16B)
- EXOC4 (exocyst complex component 4)
- ANKRD10 (ankyrin repeat domain 10)
- NR6A1 (nuclear receptor subfamily 6 group A member 1)
- GBE1 (1,4-alpha-glucan branching enzyme 1)
- WDR26 (WD repeat domain 26)

Decreased expression (100):
- EGR1 (early growth response 1)
- LMO7 (LIM domain 7)
- GAPDH (glyceraldehyde-3-phosphate dehydrogenase)
- B2M (beta-2-microglobulin)
- EZR (ezrin)
- ANXA2 (annexin A2)
- RAB7A (RAB7A, member RAS oncogene family)
- FOS (Fos proto-oncogene, AP-1 transcription factor subunit)
- MYO1E (myosin IE)
- LOC102724023 (glutamine amidotransferase class 1 domain containing 3B)
- P4HB (prolyl 4-hydroxylase subunit beta)
- FTH1 (ferritin heavy chain 1)
- INTS6 (integrator complex subunit 6)
- IRF1 (interferon regulatory factor 1)
- MACC1 (MET transcriptional regulator MACC1)
- AREG (amphiregulin)
- FTL (ferritin light chain)
- LCN2 (lipocalin 2)
- JUN (Jun proto-oncogene, AP-1 transcription factor subunit)
- ERN1 (endoplasmic reticulum to nucleus signaling 1)
- SQSTM1 (sequestosome 1)
- NDRG1 (N-myc downstream regulated 1)
- ARIH1 (ariadne RBR E3 ubiquitin protein ligase 1)
- MORF4L2 (mortality factor 4 like 2)
- GCLC (glutamate-cysteine ligase catalytic subunit)
- TJP1 (tight junction protein 1)
- ZSWIM6 (zinc finger SWIM-type containing 6)
- EPS8 (EGFR pathway substrate 8, signaling adaptor)
- PERP (p53 apoptosis effector related to PMP22)
- FOSB (FosB proto-oncogene, AP-1 transcription factor subunit)
- RPL35A (ribosomal protein L35a)
- PDIA3 (protein disulfide isomerase family A member 3)
- LOC112694756 (uncharaterized LOC112694756)
- ITPKC (inositol-trisphosphate 3-kinase C)
- TMSB10 (thymosin beta 10)
- CCNL1 (cyclin L1)
- BLZF1 (basic leucine zipper nuclear factor 1)
- STAT3 (signal transducer and activator of transcription 3)
- HMGCS1 (3-hydroxy-3-methylglutaryl-CoA synthase 1)
- MCL1 (MCL1 apoptosis regulator, BCL2 family member)
- EFNB2 (ephrin B2)
- PKM (pyruvate kinase M1/2)
- PABPC1 (poly(A) binding protein cytoplasmic 1)
- C6orf132 (chromosome 6 open reading frame 132)
- SPTBN1 (spectrin beta, non-erythrocytic 1)
- MT2A (metallothionein 2A)
- HM13 (histocompatibility minor 13)
- RIGI (RNA sensor RIG-I)
- HLA-B (major histocompatibility complex, class I, B)
- BAIAP2L1 (BAR/IMD domain containing adaptor protein 2 like 1)
- CXCL8 (C-X-C motif chemokine ligand 8)
- DDIT3 (DNA damage inducible transcript 3)
- UGDH (UDP-glucose 6-dehydrogenase)
- IFI6 (interferon alpha inducible protein 6)
- TNFRSF10B (TNF receptor superfamily member 10b)
- PHACTR4 (phosphatase and actin regulator 4)
- ACTG1 (actin gamma 1)
- POLR2A (RNA polymerase II subunit A)
- HLA-A (major histocompatibility complex, class I, A)
- EIF1 (eukaryotic translation initiation factor 1)
- VCL (vinculin)
- ARF4 (ARF GTPase 4)
- MX2 (MX dynamin like GTPase 2)
- CLDN4 (claudin 4)
- DUSP10 (dual specificity phosphatase 10)
- UBAP2 (ubiquitin associated protein 2)
- IER2 (immediate early response 2)
- ZFP36L1 (ZFP36 like 1 zinc finger CCCH-type)
- IGFBP3 (insulin like growth factor binding protein 3)
- MAGT1 (magnesium transporter 1)
- MCTP1 (multiple C2 and transmembrane domain containing 1)
- SPAG9 (sperm associated antigen 9)
- TRIB1 (tribbles pseudokinase 1)
- SEC31A (SEC31 homolog A, COPII component)
- SP100 (SP100 nuclear body protein)
- ANXA1 (annexin A1)
- S100P (S100 calcium binding protein P)
- IFI27 (interferon alpha inducible protein 27)
- SLC7A1 (solute carrier family 7 member 1)
- ZC3HAV1 (zinc finger CCCH-type containing, antiviral 1)
- RNF213 (ring finger protein 213)
- NAMPT (nicotinamide phosphoribosyltransferase)
- SLC38A2 (solute carrier family 38 member 2)
- PPDPF (pancreatic progenitor cell differentiation and proliferation factor)
- HLA-E (major histocompatibility complex, class I, E)
- ADIPOR2 (adiponectin receptor 2)
- RABGEF1 (RAB guanine nucleotide exchange factor 1)
- SEC24A (SEC24 homolog A, COPII component)
- FOSL1 (FOS like 1, AP-1 transcription factor subunit)
- CYSTM1 (cysteine rich transmembrane module containing 1)
- UBAP1 (ubiquitin associated protein 1)
- UBC (ubiquitin C)
- SPDYA (speedy/RINGO cell cycle regulator family member A)
- LGALS3BP (galectin 3 binding protein)
- S100A10 (S100 calcium binding protein A10)
- HSP90AA1 (heat shock protein 90 alpha family class A member 1)
- PLSCR1 (phospholipid scramblase 1)
- SLC38A1 (solute carrier family 38 member 1)
- UFM1 (ubiquitin fold modifier 1)
- AGR2 (anterior gradient 2, protein disulphide isomerase family member)
